BRD-K90049800
Homo sapiens, Harmonizome dataset LINCS L1000 CMAP Chemical Perturbation Consensus Signatures

Set type: small molecule perturbation
Association: gene-small molecule associations by differential expression of gene following small molecule perturbation
Measurement: gene expression by L1000 assay

Increased expression (210):
ETV5, TCHH, TNFRSF10B, RABEP2, TFCP2, ING4, SPON2, SIX1, TAF1D, TACC2, BBS4, TULP3, CREB5, SPRY1, FGFR1, NDE1, RHBDF1, PANX1, RBM28, ACVR1, SP100, SLC6A14, HFE, NT5M, TRIM8,
CTSL, AHR, COL21A1, MTUS1, TMCC1, C1QTNF3, WDR45, DUSP4, CLUHP3, RALGAPB, CAPN6, DRAM1, BHLHE41, VIM, DYNC2LI1, MORC4, ABI3BP, IL20RA, PROCR, ABCA12, KRT2, RAI14, LCE2B, ABL2, LACTB2,
PMCH, CD55, MEOX2, SFSWAP, IFI35, TUSC3, THBS3, ACSM1, LAMP2, BCL6, CHRNA9, FA2H, GCFC2, LY6E, CA5B, SNX19, SULT1C2, IFI44, LRCH3, RECQL, LPAR1, FMOD, EGFR, MRE11, SMARCC2,
ADAMTS9, HNRNPA1, ALG13, RFXANK, ZMYND8, BMPR1A, LAMA4, RUFY2, P3H4, HOXB6, DDX10, CRTAC1, SFTPB, STAG2, MIA, PTPRG, GAREM1, PDGFRL, MPZ, CD226, SASH1, MBD1, SLC27A6, FBXW4P1, SLC38A1,
CLCN7, SLC75A1, NPR2, IL37, METTL25B, SLC12A7, NPAS2, HTR3A, WHRN, PRDM5, SLC38A6, NME3, BLVRA, TLE1, EXPH5, TM4SF1, LRRFIP1, IRF9, PPEF2, PDE10A, ZNF268, SRPX2, ZNF432, ADGRG2, GOLM1,
SP2, NRIP1, ARL6IP5, ALOX15B, EFNA5, EPS8, ARSJ, AKR1C3, TEC, YIPF6, BTG2-DT, COL14A1, OAS3, TTC9, SNX13, CTSH, CCN4, PIGG, FOSL1, C5orf15, OLAH, MMP26, PLCB1, TMEM100, EGFL6,
SUSD5, SPTLC3, DYNC2H1, AGA, FBXO22, ABCA3, TBX3, PTGS2, CDC14B, RASSF9, GBA1LP, DSC1, KERA, VEGFD, C2CD5, CLDN3, FBN2, AVL9, RPS6KA3, BNIP3L, PLA2G4A, RPGRIP1L, TNFSF11, PSMB8, TOM1L1,
ACKR4, SEMA4A, JMJD1C, DRICH1, PTHLH, SORCS3, WDR59, SGPL1, XCR1, HSD17B14, SLC35D2, GDF15, ERBB3, PLEKHA1, ERAP1, GALNT6, FAT1, SDR39U1, ZNF334, ATR, PCBD1, CST1, DNAJC10, ZNF557, GTPBP10,
KLHL28, MED12, CYP1B1, PDLIM4, COLEC12, LAMA2, MTMR11, COBL, GSS, SGCE

Decreased expression (253):
MSRA, ADGRA3, KCNQ1, DEFA4, MIR124-1HG, LGMN, ZER1, DNASE1L3, CNN2, ILK, CSDC2, BPI, WASF1, PGLYRP1, MIR600HG, KHK, CERK, SCAMP2, KCNMB1, SLC8A2, USP2, PAX9, PIAS2, SLC2A8, CD5L,
BMP8A, SRRM1, ALB, TAGLN, CNGA1, SERPINA4, CFL1, DUSP9, NME8, HAO2, MYL9, MPO, CEACAM8, DHPS, UQCRFS1, GPI, UBE4B, RECQL4, CRYAA, PTMA, LMOD1, GRK6, LIAS, MGAT1, SERPINB10,
TUBA4A, MTCH2, PRTN3, ILRUN, KCNK3, VRK3, USF2, INE1, GRIK5, MPP1, CORO1C, UMOD, GLRX5, DHDDS, NDUFS7, CTSV, SYN3, CTNNA3, SLC12A3, CA14, AHSG, ACTL6B, MAPT, SLC5A2, CNN1,
ZNF204P, ODF1, CAMSAP1, NEFH, DGCR11, CITED2, SORT1, ARPC5, MYLK, LMO1, GBA3, MED20, FTCD, PADI4, MTARC1, CPAP, CSDE1, HOXA4, CELP, ALDOB, CCL25, PSRC1, GNG3, DPF3, RASSF8,
HAMP, CDKN1C, MS4A3, MMP8, BAHD1, ADRA1D, SNU13, KCMF1, SYP, CEBPD, DUSP26, UCP3, PPID, SRF, PROC, TBC1D13, MGST3, AP3S1, CES1, TNFSF18, STMN2, PKMYT1, VDAC2, LIMS2, HPCAL4,
PLPBP, EYA3, TPM4, GIT1, GRM1, CAMK2G, RHOB, RRAGA, POLR2D, NTSR1, SLC15A2, SLC22A8, SLC17A6, CCDC85B, ODC1, CA4, SAE1, IRF2BP1, ANXA3, KLHL11, TARDBP, SERPINA7, MRPS10, ATP5F1A, HSD17B6,
NOCT, ETNK2, EPX, STARD8, LMTK2, GABRA3, DSCAM, SUCLG1, NR0B2, GPM6A, EDN2, SEC13, PSMB6, ASH2L, CACNA1H, ORM1, PLEKHJ1, LDHC, PTPRO, PPP1R12A, HDAC2, BLM, PRKACA, SP4, CYRIB,
SLC12A5, SCN2A, SMCP, PRKAR2A, VAPA, RSU1, KDELR2, MBNL3, FOXE3, CTIF, RAG1, SH3GL2, PTCRA, FURIN, ATP5PF, GPR135, GGH, PDE2A, RAB3IL1, NEUROD6, CTSG, P2RY2, SLC25A14, PDLIM7, GTF2A1,
GSTM1, CLUH, CRISP3, PSMD6, USP46, LILRA4, PSMB7, LLGL1, WAS, INPP5A, CAMP, RNASE3, PGM5, ASMT, KCNS1, RND2, HMGN1, ANAPC2, STIL, RAD51, DSCC1, CDC25A, DHFR, RPS24, UBAC1,
AOC3, DIRAS2, CDKL2, PDE8B, RAB6A, KCNJ4, TEX2, PRPF38B, ACTR2, TRHDE, P2RY13, INA, ATP2A3, MYBPC3, KPNA2, ESD, PAK6, ACTL7B, GABRA1, KNG1, PIP5K1C, CRISP2, AKIRIN1, PEG3, TIMM50,
PPP1R1A, KDM5B, CYTH1
